Gene set: Neratinib_MIA PaCa-2
Species: Homo sapiens
Database: Harmonizome dataset Tahoe Therapeutics Tahoe 100M Perturbation Atlas
Description: Neratinib perturbation in MIA PaCa-2 cell line (Tahoe Therapeutics)
Set type: drug perturbation
Association: gene-drug perturbation associations by differential expression of gene following drug perturbation
Measurement: gene expression by RNA-seq

Increased expression (100):
HSP90AB1, CENPF, TOP2A, HSP90AA1, KTN1, PABPC1, GBE1, GPRC5A, DST, IGF2BP3, KMT2E, SERPINA3, MKI67, POTEF, TSC22D1, PHLDA1, PTPN12, GCNT2, BIRC3, UACA, ENO1, LDHA, APLP2, NFAT5, STAT1,
CAPRIN2, WWTR1, CANX, XPO1, ITGB1, HIVEP3, SEMA3A, SMC4, PGK1, SLK, PLK2, YWHAG, TRIP12, PCBP2, SLC20A1, UBE2E3, MYH9, BCAR3, FXR1, HNRNPA1, F2R, BNIP3L, ANGPTL4, SRRM2, ZNF292,
GPAT3, EHBP1, MYO10, NUP58, EIF2AK2, HNRNPA2B1, VMP1, PIAS2, IL1RAPL1, TPR, SLC38A2, DNAJC5, KMT2C, PLEKHA4, EIF4G1, TBC1D5, EEF2, TPX2, YWHAE, SYNE2, BCLAF1, PRKDC, SMAD3, NPM1, HNRNPU,
KIF5B, SFPQ, TOP1, CDK19, SHC1, EIF3A, SCD, CBX3, HSPD1, ARL6IP1, TAPBP, VCL, ADAM10, NUCKS1, WAC, SET, MSN, MBNL1, CSDE1, NFKBIA, ERBIN, SMARCC1, YWHAQ, IFIT2, RAI1

Decreased expression (100):
- VIM (vimentin)
- GAPDH (glyceraldehyde-3-phosphate dehydrogenase)
- TMSB10 (thymosin beta 10)
- HSPA5 (heat shock protein family A (Hsp70) member 5)
- TPT1 (tumor protein, translationally-controlled 1)
- SMURF2 (SMAD specific E3 ubiquitin protein ligase 2)
- RPL35A (ribosomal protein L35a)
- TP63 (tumor protein p63)
- RPL12 (ribosomal protein L12)
- FTL (ferritin light chain)
- KLF6 (KLF transcription factor 6)
- RPS19 (ribosomal protein S19)
- RPS8 (ribosomal protein S8)
- HLA-B (major histocompatibility complex, class I, B)
- RPLP1 (ribosomal protein lateral stalk subunit P1)
- GARS1 (glycyl-tRNA synthetase 1)
- RPS6 (ribosomal protein S6)
- UAP1 (UDP-N-acetylglucosamine pyrophosphorylase 1)
- RPL36 (ribosomal protein L36)
- EZR (ezrin)
- RAB7A (RAB7A, member RAS oncogene family)
- TM4SF1 (transmembrane 4 L six family member 1)
- MAP1LC3B (microtubule associated protein 1 light chain 3 beta)
- HSP90B1 (heat shock protein 90 beta family member 1)
- IARS1 (isoleucyl-tRNA synthetase 1)
- DLG1 (discs large MAGUK scaffold protein 1)
- S100A10 (S100 calcium binding protein A10)
- RPL38 (ribosomal protein L38)
- RPL26 (ribosomal protein L26)
- ACTG1 (actin gamma 1)
- RPS24 (ribosomal protein S24)
- RABGEF1 (RAB guanine nucleotide exchange factor 1)
- RPLP2 (ribosomal protein lateral stalk subunit P2)
- RPL23 (ribosomal protein L23)
- RPL34 (ribosomal protein L34)
- FUS (FUS DNA/RNA binding protein)
- EIF1 (eukaryotic translation initiation factor 1)
- JMJD1C (jumonji domain containing 1C)
- ANXA1 (annexin A1)
- RPL28 (ribosomal protein L28)
- RPL37A (ribosomal protein L37a)
- RPS23 (ribosomal protein S23)
- RPL8 (ribosomal protein L8)
- RPL35 (ribosomal protein L35)
- SERPINE1 (serpin family E member 1)
- SLC38A1 (solute carrier family 38 member 1)
- ASAP2 (ArfGAP with SH3 domain, ankyrin repeat and PH domain 2)
- RPL31 (ribosomal protein L31)
- RPL19 (ribosomal protein L19)
- RTN4 (reticulon 4)
- ANKRD11 (ankyrin repeat domain 11)
- RPL11 (ribosomal protein L11)
- RPS12 (ribosomal protein S12)
- GNAS (GNAS complex locus)
- RPL36A (ribosomal protein L36a)
- MT2A (metallothionein 2A)
- ZFAND3 (zinc finger AN1-type containing 3)
- RPS29 (ribosomal protein S29)
- MTHFD1L (methylenetetrahydrofolate dehydrogenase (NADP+ dependent) 1 like)
- RPS27A (ribosomal protein S27a)
- RPL37 (ribosomal protein L37)
- RPL27 (ribosomal protein L27)
- RPL32 (ribosomal protein L32)
- PTMA (prothymosin alpha)
- AP2B1 (adaptor related protein complex 2 subunit beta 1)
- GNB1 (G protein subunit beta 1)
- WSB1 (WD repeat and SOCS box containing 1)
- PRDX1 (peroxiredoxin 1)
- FTH1 (ferritin heavy chain 1)
- RPS28 (ribosomal protein S28)
- RPL9 (ribosomal protein L9)
- RPS21 (ribosomal protein S21)
- HSPA9 (heat shock protein family A (Hsp70) member 9)
- NDRG1 (N-myc downstream regulated 1)
- RPS10 (ribosomal protein S10)
- FLNB (filamin B)
- CD55 (CD55 molecule (Cromer blood group))
- ASNS (asparagine synthetase (glutamine-hydrolyzing))
- TXNRD1 (thioredoxin reductase 1)
- FBXO11 (F-box protein 11)
- H1-0 (H1.0 linker histone)
- RPS20 (ribosomal protein S20)
- S100A6 (S100 calcium binding protein A6)
- RPL5 (ribosomal protein L5)
- RACK1 (receptor for activated C kinase 1)
- PHLDB2 (pleckstrin homology like domain family B member 2)
- WARS1 (tryptophanyl-tRNA synthetase 1)
- RPS14 (ribosomal protein S14)
- TSC22D2 (TSC22 domain family member 2)
- ANK2 (ankyrin 2)
- TAF1D (TATA-box binding protein associated factor, RNA polymerase I subunit D)
- ANXA2 (annexin A2)
- RPS4X (ribosomal protein S4 X-linked)
- S100A9 (S100 calcium binding protein A9)
- HDAC9 (histone deacetylase 9)
- RPS27 (ribosomal protein S27)
- SPIRE1 (spire type actin nucleation factor 1)
- NPR2 (natriuretic peptide receptor 2)
- ATF4 (activating transcription factor 4)
- SIPA1L3 (signal induced proliferation associated 1 like 3)
